FLI1 KD HUMAN GSE27524 CREEDSID GENE 1604 UP
Homo sapiens, ChEA3 benchmark signatures

Content: genes that go up after a single transcription factor is knocked out, knocked down or overexpressed (GEO study)

Genes (340):
A2M, ABCA8, ABHD4, ADD3, ADGRL2, ADM, AHNAK2, ANGPT1, ANXA4, APH1B, AQP1, ARHGAP29, ARHGAP44, ARHGEF17, ARMCX1, ARSJ, ATP10D, ATP2B1, ATP2B4, BACH2, BBOF1, BBOX1, BGN, BMP5, BNC2,
C1R, CA12, CALD1, CALHM2, CAPN1, CCL2, CCNG2, CDC42EP3, CDH2, CHAC1, CHST2, CLIP3, CLU, COL11A1, COL15A1, COL1A1, COL1A2, COL3A1, COL4A1, COL5A1, COL5A2, COL6A2, COL6A3, COLEC12, CORO2B,
CPE, CRABP1, CRABP2, CREB3L1, CRYAB, CRYBG1, CTH, CTSF, CTSO, CUL7, CXCL12, CXCL14, CXCL8, CYP1B1, DAAM2, DAB2, DACT1, DCLK1, DDIT4, DDX60, DKK1, DNAJC15, DPYD, DSP, DZIP3,
EDNRA, EHD3, EMCN, EMP1, ENC1, EPS8, ETHE1, EYA1, FAM110B, FAM114A1, FAP, FAR2, FBN1, FGL2, FILIP1L, FKBP9, FLCN, FLRT1, FOXC1, FOXO1, FRMD4A, FZD7, GAP43, GAS2, GAS7,
GDF15, GEM, GNAI1, GPNMB, GPRC5A, GSDME, GSTT1, GUCY1A2, HDAC5, HEBP2, HEY1, HMGCL, HS1BP3, HTRA1, IER3, IFI44L, IFIT1, IGFBP2, IGFBP3, IGFBP5, IGFBP6, IGFBP7, IL10RB, IL33, IL7R,
INHBE, IQGAP2, IRF9, ITGA4, ITGA6, ITPR1, ITPRID2, JUP, KANSL1L, KCNMB4, KDELR3, KDM5B, KIFAP3, KLF3-AS1, KLHL24, LAMA5, LAMC1, LARP6, LGALS3, LGR4, LINC00342, LIPA, LMCD1, LOX, LRP10,
LRRC17, LTBP1, LTBP2, LXN, MAGED2, MANBA, MAP3K7CL, MARCKS, MCTP1, MEF2C, MEIS2, MFAP4, MGP, MICAL1, MME, MMP2, MSRB2, MT1X, MTUS1, MVP, MXD4, MYLIP, MYLK, MYOF, NBEA,
NBL1, NBR1, NEDD9, NEFL, NEFM, NES, NID1, NID2, NLRP1, NNMT, NOTCH2NLA, NR3C1, NR4A2, NREP, NRIP1, NT5E, NUAK1, NUPR1, OLFML2A, OPTN, ORAI3, OSR2, P3H2, P4HA2, PALLD,
PAMR1, PCK2, PCTP, PDGFRA, PDGFRB, PDGFRL, PDLIM1, PDP1, PDZD2, PDZRN3, PEG10, PHLDA1, PITX2, PKNOX2, PLAC1, PLAT, PLAU, PLCB4, PLD1, PLK2, PLSCR4, PMP22, PNRC1, POLD4, POSTN,
PPFIBP1, PPIC, PPP1R3C, PPP1R9A, PRSS23, PSD3, PTGFR, PTGS2, PTPRO, PTX3, RAI14, RASL11B, RBMS3, RFTN1, RGS16, RGS20, RGS4, RHOBTB1, RHOC, RIN2, ROBO1, RPS6KA2, RPS6KA5, RTN1, RUFY2,
S100A10, S100A3, S100A4, SASH1, SAT1, SCPEP1, SDC2, SELENOP, SEMA3A, SERPINE1, SERPINF1, SH3BP5, SHROOM2, SIGLEC15, SLAMF1, SLC12A8, SLC14A1, SLC17A5, SLC5A3, SMAD3, SNAI2, SNED1, SOBP, SORL1, SOSTDC1,
SOX9, SPARCL1, SPATA20, SPATA6, SPATA7, SPOCK1, SPP1, SPRY1, SPRY2, SREBF1, SRPX, SSBP2, STC1, STK17B, STON1, STXBP1, SUPT3H, SYNE3, SYT11, TACC2, TCF7L2, TDO2, TENM3, TFAP2B, TFPI,
TFPI2, TGFB1I1, TGFB2, TGFBI, TGFBR3, THSD7A, TIMP4, TLE1, TLE4, TMEM100, TMEM187, TMEM45A, TNFSF15, TP53I3, TPCN1, TRAF3IP2, TRAM2, TRIL, TRIM62, TRO, TRPS1, TSC22D1, TSPAN5, TYRP1, UBE2H,
UBE2L6, UNC5C, VCAM1, VCAN, VLDLR, WBP1L, WIPI1, WWTR1, ZBTB38, ZC2HC1A, ZCCHC24, ZFHX4, ZIC1, ZNF423, ZNF804A
